STOML1
Homo sapiens, CM4AI KOLF21J CRISPRi Gene Perturbation Atlas, Harmonizome

Up-regulated genes (311):
GATA3, COX8C, LGALS9, ACTL8, KHDC3L, MTURN, BAHCC1, EGR1, ZNF385B, FBN2, PIGZ, DSC1, SMIM8, CDH6, UNC45B, ITPRIPL2, CADM1, FGFBP1, ZKSCAN4, NDST4, OXTR, SYVN1, HESX1, VPS11, DLL1,
PADI1, SEMA6A, CALHM3, PPIAL4G, GIPC3, PGM2, OLFM3, HRCT1, SLC37A2, LRRC74B, LGSN, FLT3LG, MPL, SLC8A2, MORN5, NWD1, WDTC1, EAF1, SLC22A7, DNAH1, TBC1D8B, HMGN3, TAS2R31, ACAP3, POPDC2,
PHIP, COLEC10, TYMS, EMP1, EPGN, DCT, OVOL3, SLC22A24, EOMES, CDK5R2, CD1C, SPINK14, TIAM1, EPHX4, ERI3, TLCD5, TGIF2, SLC36A4, RASGRF1, TCP11, SIX2, APOF, TRPV6, CLDN5, GBP6,
PI16, PFKFB4, SLITRK1, NKX6-2, DSP, SMC4, CXCL16, VAV1, TUBA3E, LCN15, DQX1, HERC3, NRIP1, WNT3A, NUPR1, PLEC, SLF2, PPBP, GPC1, CXorf58, BSX, ZNF366, KNG1, CABS1, UPP2,
MNX1, C17orf113, ART1, MEIS2, IFNL4, PPAN, CEMIP2, PRAP1, DNTT, HELZ, TBX5, QPCT, CALCA, OR10A2, CLEC5A, REP15, ACSL5, BEND5, NUTM2B, PTP4A1, POTEI, TMEM72, C16orf90, DPP10, LMNTD2,
GREB1L, THEM6, CDH10, SLAMF1, LECT2, TUBB8, PNLIPRP1, LIPA, OXER1, GIP, FAIM2, IGFBP2, ADAT3, PTPRG, LPA, F7, CDH5, PAX3, APOBEC3G, MAP1B, PTGER1, PCDH8, LPAR1, TRIP13, LMX1A,
DEFB107B, ZNF442, PRB1, WFDC2, EPHA4, GPC3, LRRC4C, SLC9A7, TWF2, ATP1A4, CYP4A22, TIMM23B, HMGCLL1, SNED1, SERPINA10, MZF1, VAX2, CST11, PCDHGA10, PAX5, MFN1, SOX5, SFTA2, ATRNL1, SLC22A10,
GRIN3A, LGR4, GGA1, B3GALNT1, GRAPL, PTPN20, ACTR6, ZFAND4, PCDHA2, GFOD2, C1orf162, LRRC61, NOL4L, CAMK2D, PTF1A, ZSWIM1, TSGA13, FAAP100, H2BC3, ACSBG2, HKDC1, TLR7, FNDC8, ZNF843, FAM171A1,
NOD2, SLC36A3, ZNF836, PIH1D2, CDH2, NMI, LDHC, GABRB1, ARHGAP20, ANGPTL8, C6, ITGA8, C14orf39, PTPRQ, LGI4, TMPRSS6, TSTD2, AUTS2, PPM1D, ECT2, GAD2, CCDC184, NOD1, FETUB, AGR2,
CHAD, MPO, CECR2, ASAH2, MAB21L2, C10orf67, ABLIM1, DRC3, NCF1, FZD5, SLC46A2, OBI1, FGFBP3, KCNE4, DRD5, BOK, PTH2, TESPA1, CDK20, MAGT1, WDR88, HBG2, BBS7, CRB1, ZNHIT3,
SVIL, JAK2, MEP1A, MPIG6B, SERINC4, BDP1, ERP27, MACF1, CDKN2C, PCDHGB1, ADGRL2, CFAP119, PALLD, PAX2, CLEC7A, MAB21L1, CX3CR1, ZSCAN5A, TUBB1, ARL4C, NCOA2, GTF2IRD2B, ZSWIM2, GPR151, TICAM1,
SLC32A1, TNFRSF14, ALG12, ABHD12B, IFIT1B, KDM2A, GET1, PRTG, OSTN, NYX, NUTM2D, NAB2, SNX24, SMIM31, CFB, NPC1L1, TAPBPL, PEX5, JAML, LIX1, PLEKHB1, ZNF440, CRYBA1, SYT1, HAPLN1,
HSPB9, NEBL, SLC2A3, MOBP, INVS, SEMG1, DNAI7, CD93, PKP1, XPNPEP2, GEM
